Gene list: Cloxacillin (sodium)_LoVo
Species: Homo sapiens
Database: Harmonizome dataset Tahoe Therapeutics Tahoe 100M Perturbation Atlas
Description: Cloxacillin (sodium) perturbation in LoVo cell line (Tahoe Therapeutics)
Set type: drug perturbation
Association: gene-drug perturbation associations by differential expression of gene following drug perturbation
Measurement: gene expression by RNA-seq

Increased expression (100):
HSP90B1, PTMA, EEF1A1, RPS6, EZR, FNDC3B, FRMD5, MGAT5, RERE, RPLP1, ESYT2, RREB1, INTS6, MYH9, LRRC23, USP34, CTBP2, GMDS, PTK2, CCSER1, IMMP2L, NCOR2, EIF4A2, HIVEP2, TRA2A,
RNF145, DNAJA1, PKM, DST, KDM3B, TRIO, DOCK5, MPRIP, AGAP1, HNRNPH1, HERC4, HSPH1, MKLN1, LRBA, EP400, IGF1R, WWOX, HSPA9, BRD2, HNRNPU, RIMKLB, FUS, RPS6KA5, ZNF638, EEF1G,
SETD5, TMCC1, RPS29, PDE4D, KMT2E, AFF1, GBE1, FBXL17, UBA6, TXNIP, CLIP1, NRDC, P4HB, MCL1, NPSR1, RPL3, HNRNPA2B1, PPFIBP1, MACF1, ARID1B, UBE3C, PPARG, PARP12, USP3, CELF1,
LGR5, SPIDR, ZNF292, ARRDC3, DNM2, ITPRID2, JMJD1C, POLR2A, EGFR, RCC1, PSEN1, DDX60L, SRRM2, KDM2A, VEGFA, RAB6A, DENND1A, MED13L, TSC22D2, PCSK6, ECPAS, TNRC18, EIF4B, PTPN12, ARHGAP26

Decreased expression (100):
TPT1 GAPDH MDM2 RPLP0 RPS12 DSG3 FLNB ITGA2 SERPINB5 ANXA2 LAMA4 LDHA CLDN4 RPL12 VCL RPS2 LAMB3 ACTG1 LMO7 DSG2 EPS8 TJP1 KLF6 CD55 PTPRB
RPL34 MYO1E SERINC5 KRT18 RPL18 SHROOM3 RPL11 TNFRSF21 FAT1 ARIH1 DDX5 EIF1 SQSTM1 USP15 HSP90AB1 MYOF RPL9 SLCO1B3-SLCO1B7 RPL32 GARS1 MT2A EPCAM B4GALNT3 PKP2 RPL30
PPP3CA RACK1 YBX3 NRN1 NACA CYSTM1 ACTN4 SLC7A11 KLF3 CALB1 RPS27A ARHGAP5 RPS8 RPS19 RAB7A RPL37 KLF5 RPS24 NT5C2 NPM1 RPS3 PTPRK TAF7 S100A10 SERPINB1
TRIM2 LAMC2 RPS17 PRSS3 PERP AKAP13 MON2 PCDHB16 SLCO1B3 CSDE1 RAP1B ETNK1 PTPRR HLA-B ZFP36L2 RPL36AL RFX3 ABTB2 ARL6IP1 PELI1 RPS5 DSC3 CXADR NAP1L1 RPL26
